Organism: Homo sapiens
Source: Harmonizome dataset Tahoe Therapeutics Tahoe 100M Perturbation Atlas
Set type: drug perturbation
Association: gene-drug perturbation associations by differential expression of gene following drug perturbation
Measurement: gene expression by RNA-seq

Increased expression (100):
- EEF2 (eukaryotic translation elongation factor 2)
- NKD1 (NKD inhibitor of Wnt signaling pathway 1)
- ITPR2 (inositol 1,4,5-trisphosphate receptor type 2)
- PLEC (plectin)
- TNS3 (tensin 3)
- PABPC1 (poly(A) binding protein cytoplasmic 1)
- MYH9 (myosin heavy chain 9)
- HUWE1 (HECT, UBA and WWE domain containing E3 ubiquitin protein ligase 1)
- HSP90AA1 (heat shock protein 90 alpha family class A member 1)
- HNRNPA1 (heterogeneous nuclear ribonucleoprotein A1)
- SLC2A1 (solute carrier family 2 member 1)
- HSP90AB1 (heat shock protein 90 alpha family class B member 1)
- HSPA8 (heat shock protein family A (Hsp70) member 8)
- NFAT5 (nuclear factor of activated T cells 5)
- DSPP (dentin sialophosphoprotein)
- GAPDH (glyceraldehyde-3-phosphate dehydrogenase)
- NONO (non-POU domain containing octamer binding)
- AXIN2 (axin 2)
- LMO7 (LIM domain 7)
- FAT1 (FAT atypical cadherin 1)
- WWOX (WW domain containing oxidoreductase)
- WNK1 (WNK lysine deficient protein kinase 1)
- TIPARP (TCDD inducible poly(ADP-ribose) polymerase)
- EEF1A1 (eukaryotic translation elongation factor 1 alpha 1)
- FLNA (filamin A)
- RPS12 (ribosomal protein S12)
- SF3B3 (splicing factor 3b subunit 3)
- LOC112694756 (uncharaterized LOC112694756)
- SRRM2 (serine/arginine repetitive matrix 2)
- MACF1 (microtubule actin crosslinking factor 1)
- RACK1 (receptor for activated C kinase 1)
- LDHA (lactate dehydrogenase A)
- SMAD3 (SMAD family member 3)
- RPL3 (ribosomal protein L3)
- SYT1 (synaptotagmin 1)
- DDX17 (DEAD-box helicase 17)
- PRRC2C (proline rich coiled-coil 2C)
- TBC1D8 (TBC1 domain family member 8)
- ZNRF3 (zinc and ring finger 3)
- EIF4B (eukaryotic translation initiation factor 4B)
- AOPEP (aminopeptidase O (putative))
- ANXA2 (annexin A2)
- DNAJC5 (DnaJ heat shock protein family (Hsp40) member C5)
- YBX1 (Y-box binding protein 1)
- MAN1A1 (mannosidase alpha class 1A member 1)
- SPATA13 (spermatogenesis associated 13)
- HSPD1 (heat shock protein family D (Hsp60) member 1)
- SET (SET nuclear proto-oncogene)
- HDAC4 (histone deacetylase 4)
- KMT2D (lysine methyltransferase 2D)
- CSNK1A1 (casein kinase 1 alpha 1)
- DYNC1H1 (dynein cytoplasmic 1 heavy chain 1)
- AHRR (aryl hydrocarbon receptor repressor)
- YWHAE (tyrosine 3-monooxygenase/tryptophan 5-monooxygenase activation protein epsilon)
- MACC1 (MET transcriptional regulator MACC1)
- PTPN14 (protein tyrosine phosphatase non-receptor type 14)
- TTC3 (tetratricopeptide repeat domain 3)
- EIF4G1 (eukaryotic translation initiation factor 4 gamma 1)
- SEPTIN9 (septin 9)
- KRT18 (keratin 18)
- ACTN1 (actinin alpha 1)
- FUS (FUS DNA/RNA binding protein)
- LRP5 (LDL receptor related protein 5)
- RPS8 (ribosomal protein S8)
- SF3B1 (splicing factor 3b subunit 1)
- YAP1 (Yes1 associated transcriptional regulator)
- DST (dystonin)
- USP9X (ubiquitin specific peptidase 9 X-linked)
- RUNX1 (RUNX family transcription factor 1)
- NUMA1 (nuclear mitotic apparatus protein 1)
- PRPF8 (pre-mRNA processing factor 8)
- ENO1 (enolase 1)
- LPP (LIM domain containing preferred translocation partner in lipoma)
- RPS3 (ribosomal protein S3)
- HIVEP2 (HIVEP zinc finger 2)
- SMC1A (structural maintenance of chromosomes 1A)
- MBNL2 (muscleblind like splicing regulator 2)
- MYC (MYC proto-oncogene, bHLH transcription factor)
- NSMF (NMDA receptor synaptonuclear signaling and neuronal migration factor)
- PGK1 (phosphoglycerate kinase 1)
- SERINC5 (serine incorporator 5)
- BRD2 (bromodomain containing 2)
- TRIO (trio Rho guanine nucleotide exchange factor)
- RAD23B (RAD23 nucleotide excision repair protein B)
- HSPA9 (heat shock protein family A (Hsp70) member 9)
- SLC7A5 (solute carrier family 7 member 5)
- CMIP (c-Maf inducing protein)
- PCLO (piccolo presynaptic cytomatrix protein)
- TMEM123 (transmembrane protein 123)
- PUM1 (pumilio RNA binding family member 1)
- STK38L (serine/threonine kinase 38 like)
- PRKDC (protein kinase, DNA-activated, catalytic subunit)
- EWSR1 (EWS RNA binding protein 1)
- TNNC1 (troponin C1, slow skeletal and cardiac type)
- CANX (calnexin)
- BPTF (bromodomain PHD finger transcription factor)
- RPLP0 (ribosomal protein lateral stalk subunit P0)
- SYK (spleen associated tyrosine kinase)
- P4HB (prolyl 4-hydroxylase subunit beta)
- ACTN4 (actinin alpha 4)

Decreased expression (100):
ROBO2 CCND1 TMSB10 SDK1 PTMA MAML2 TPT1 RPS24 SLC5A3 ANO1 SLC2A3 SMC4 AHNAK PTPRN2 SCD DUSP6 HSPA5 VCL ANLN ZBTB20 MRPS6 DIAPH3 SKAP1 PPFIBP1 RBM25
AKAP12 GCC2 GNAS HP1BP3 OSBPL3 RTN3 ERRFI1 DEK TNIK TPM4 NAV2 ITGB4 TMEM41B MYL12B RPL35A RASA2 ECT2 VOPP1 SMARCC1 HMGB1 ZMYM2 TPTEP2-CSNK1E ETNK1 RPL27A SBF2
FUT8 CEP95 HMGA1 OXR1 TUT4 ITGA6 KDM3A MBD5 USP34 UBE2V1 POU2F1 GPRC5A JMJD1C ABLIM1 STARD4 S100A6 SPDYA NR6A1 CDH13 SERPINE1 ERBIN CDKAL1 PROX1 PTPN12 CCDC82
SLC20A1 PERP ITGB5 FBXO34 RSRC1 TES SLC16A3 RAB5A TFDP2 NBEAL1 UTRN ARF4 VMP1 ZCCHC7 ETV5 OSBPL8 RPL34 BCL2L1 PIBF1 ZMYND8 ZDHHC20 NTSR1 GBE1 GLS2 APOLD1

Set: TAK-733_SW480
TAK-733 perturbation in SW480 cell line (Tahoe Therapeutics)
